# Doxycycline (monohydrate)_NCI-H661

Organism: Homo sapiens
Source: Harmonizome dataset Tahoe Therapeutics Tahoe 100M Perturbation Atlas
Set type: drug perturbation
Association: gene-drug perturbation associations by differential expression of gene following drug perturbation
Measurement: gene expression by RNA-seq

Doxycycline (monohydrate) perturbation in NCI-H661 cell line (Tahoe Therapeutics)

Increased expression (100):
- NFKBIA (NFKB inhibitor alpha)
- ARHGAP15 (Rho GTPase activating protein 15)
- MED13L (mediator complex subunit 13L)
- PCBP2 (poly(rC) binding protein 2)
- ELF2 (E74 like ETS transcription factor 2)
- MAP4K4 (mitogen-activated protein kinase kinase kinase kinase 4)
- CTNNA2 (catenin alpha 2)
- PGAP1 (post-GPI attachment to proteins inositol deacylase 1)
- KDM5B (lysine demethylase 5B)
- TSC22D2 (TSC22 domain family member 2)
- PICALM (phosphatidylinositol binding clathrin assembly protein)
- ATP11B (ATPase phospholipid transporting 11B (putative))
- TMBIM6 (transmembrane BAX inhibitor motif containing 6)
- FNDC3B (fibronectin type III domain containing 3B)
- FER (FER tyrosine kinase)
- CALCR (calcitonin receptor)
- CCDC102B (coiled-coil domain containing 102B)
- LAMP2 (lysosome associated membrane protein 2)
- CAPZA2 (capping actin protein of muscle Z-line subunit alpha 2)
- TCERG1 (transcription elongation regulator 1)
- CFL2 (cofilin 2)
- NLGN1 (neuroligin 1)
- KIF1B (kinesin family member 1B)
- COL8A1 (collagen type VIII alpha 1 chain)
- MYO10 (myosin X)
- WDR43 (WD repeat domain 43)
- ADGRV1 (adhesion G protein-coupled receptor V1)
- PPP4R1 (protein phosphatase 4 regulatory subunit 1)
- GTF2A1 (general transcription factor IIA subunit 1)
- KDM6A (lysine demethylase 6A)
- SIK3 (SIK family kinase 3)
- BTBD9 (BTB domain containing 9)
- MYH9 (myosin heavy chain 9)
- ASCC3 (activating signal cointegrator 1 complex subunit 3)
- HNRNPH3 (heterogeneous nuclear ribonucleoprotein H3)
- MYO6 (myosin VI)
- TBC1D12 (TBC1 domain family member 12)
- SS18 (SS18 subunit of BAF chromatin remodeling complex)
- CMSS1 (cms1 ribosomal small subunit homolog)
- EXOC4 (exocyst complex component 4)
- SMARCAD1 (SNF2 related chromatin remodeling ATPase with DExD box 1)
- GSK3B (glycogen synthase kinase 3 beta)
- MSN (moesin)
- RIGI (RNA sensor RIG-I)
- SMARCA1 (SNF2 related chromatin remodeling ATPase 1)
- NCOR2 (nuclear receptor corepressor 2)
- USP12 (ubiquitin specific peptidase 12)
- GASK1B (golgi associated kinase 1B)
- DST (dystonin)
- ZFP36L1 (ZFP36 like 1 zinc finger CCCH-type)
- RPL3 (ribosomal protein L3)
- RAPH1 (Ras association (RalGDS/AF-6) and pleckstrin homology domains 1)
- DENND4C (DENN domain containing 4C)
- CEP135 (centrosomal protein 135)
- POSTN (periostin)
- SLMAP (sarcolemma associated protein)
- SLC35F5 (solute carrier family 35 member F5)
- FBXO11 (F-box protein 11)
- RERG (RAS like estrogen regulated growth inhibitor)
- IFIT2 (interferon induced protein with tetratricopeptide repeats 2)
- YAP1 (Yes1 associated transcriptional regulator)
- ERBIN (erbb2 interacting protein)
- HMGCS1 (3-hydroxy-3-methylglutaryl-CoA synthase 1)
- ETS1 (ETS proto-oncogene 1, transcription factor)
- ZFC3H1 (zinc finger C3H1-type containing)
- CCDC14 (coiled-coil domain containing 14)
- IPO7 (importin 7)
- VMP1 (vacuole membrane protein 1)
- CBFB (core-binding factor subunit beta)
- FIP1L1 (factor interacting with PAPOLA and CPSF1)
- STAT3 (signal transducer and activator of transcription 3)
- FEM1C (fem-1 homolog C)
- PIK3CA (phosphatidylinositol-4,5-bisphosphate 3-kinase catalytic subunit alpha)
- CD109 (CD109 molecule)
- R3HDM1 (R3H domain containing 1)
- EEF1A1 (eukaryotic translation elongation factor 1 alpha 1)
- CWC22 (CWC22 spliceosome associated protein)
- NPTN (neuroplastin)
- SEL1L (SEL1L adaptor subunit of SYVN1 ubiquitin ligase)
- NRIP1 (nuclear receptor interacting protein 1)
- CFAP20 (cilia and flagella associated protein 20)
- ZNF608 (zinc finger protein 608)
- MB21D2 (Mab-21 domain containing 2)
- APLP2 (amyloid beta precursor like protein 2)
- SPICE1 (spindle and centriole associated protein 1)
- CLINT1 (clathrin interactor 1)
- MTF2 (metal response element binding transcription factor 2)
- ZDBF2 (zinc finger DBF-type containing 2)
- APPL1 (adaptor protein, phosphotyrosine interacting with PH domain and leucine zipper 1)
- ARL15 (ARF like GTPase 15)
- ARID1B (AT-rich interaction domain 1B)
- ARMH3 (armadillo like helical domain containing 3)
- FOXN3 (forkhead box N3)
- FBXW7 (F-box and WD repeat domain containing 7)
- HLTF (helicase like transcription factor)
- HSPA8 (heat shock protein family A (Hsp70) member 8)
- RALB (RAS like proto-oncogene B)
- PRKAR1A (protein kinase cAMP-dependent type I regulatory subunit alpha)
- EFR3A (EFR3 homolog A)
- LYST (lysosomal trafficking regulator)

Decreased expression (100):
- VIM (vimentin)
- HSPA5 (heat shock protein family A (Hsp70) member 5)
- PTMA (prothymosin alpha)
- TMSB10 (thymosin beta 10)
- HSP90AA1 (heat shock protein 90 alpha family class A member 1)
- PABPC1 (poly(A) binding protein cytoplasmic 1)
- RPS16 (ribosomal protein S16)
- PCDH9 (protocadherin 9)
- ACTG1 (actin gamma 1)
- CDH6 (cadherin 6)
- GAPDH (glyceraldehyde-3-phosphate dehydrogenase)
- NUCKS1 (nuclear casein kinase and cyclin dependent kinase substrate 1)
- HNRNPU (heterogeneous nuclear ribonucleoprotein U)
- RPS8 (ribosomal protein S8)
- HSP90AB1 (heat shock protein 90 alpha family class B member 1)
- CDH10 (cadherin 10)
- RPLP1 (ribosomal protein lateral stalk subunit P1)
- TMSB4X (thymosin beta 4 X-linked)
- HSP90B1 (heat shock protein 90 beta family member 1)
- RPL11 (ribosomal protein L11)
- MYL12B (myosin light chain 12B)
- HNRNPA2B1 (heterogeneous nuclear ribonucleoprotein A2/B1)
- GNAS (GNAS complex locus)
- YWHAB (tyrosine 3-monooxygenase/tryptophan 5-monooxygenase activation protein beta)
- RPS6 (ribosomal protein S6)
- YWHAZ (tyrosine 3-monooxygenase/tryptophan 5-monooxygenase activation protein zeta)
- THBS1 (thrombospondin 1)
- COL11A1 (collagen type XI alpha 1 chain)
- BMPR2 (bone morphogenetic protein receptor type 2)
- ERBB4 (erb-b2 receptor tyrosine kinase 4)
- MARCKS (myristoylated alanine rich protein kinase C substrate)
- ARL6IP1 (ARL6 interacting reticulophagy regulator 1)
- RPS21 (ribosomal protein S21)
- PCLO (piccolo presynaptic cytomatrix protein)
- MRPS30 (mitochondrial ribosomal protein S30)
- TPT1 (tumor protein, translationally-controlled 1)
- RAD21 (RAD21 cohesin complex component)
- WSB1 (WD repeat and SOCS box containing 1)
- IRF2BP2 (interferon regulatory factor 2 binding protein 2)
- RFPL4B (ret finger protein like 4B)
- SRP72 (signal recognition particle 72)
- NCOR1 (nuclear receptor corepressor 1)
- DEK (DEK proto-oncogene)
- RLF (RLF zinc finger)
- HS3ST5 (heparan sulfate-glucosamine 3-sulfotransferase 5)
- SNX6 (sorting nexin 6)
- HSPD1 (heat shock protein family D (Hsp60) member 1)
- RPS24 (ribosomal protein S24)
- BACH2 (BACH transcriptional regulator 2)
- ADGRL2 (adhesion G protein-coupled receptor L2)
- RBMS3 (RNA binding motif single stranded interacting protein 3)
- RPS3 (ribosomal protein S3)
- MDK (midkine)
- CALR (calreticulin)
- RPS19 (ribosomal protein S19)
- RPL12 (ribosomal protein L12)
- RSL1D1 (ribosomal L1 domain containing 1)
- SF3B2 (splicing factor 3b subunit 2)
- TOP2A (DNA topoisomerase II alpha)
- RPS12 (ribosomal protein S12)
- H1-0 (H1.0 linker histone)
- HMGB2 (high mobility group box 2)
- HNRNPH1 (heterogeneous nuclear ribonucleoprotein H1)
- FOXP2 (forkhead box P2)
- TPR (translocated promoter region, nuclear basket protein)
- CADM2 (cell adhesion molecule 2)
- MKI67 (marker of proliferation Ki-67)
- RPL31 (ribosomal protein L31)
- EIF1 (eukaryotic translation initiation factor 1)
- RPL19 (ribosomal protein L19)
- IGF1R (insulin like growth factor 1 receptor)
- RPL37 (ribosomal protein L37)
- COL3A1 (collagen type III alpha 1 chain)
- RACK1 (receptor for activated C kinase 1)
- UACA (uveal autoantigen with coiled-coil domains and ankyrin repeats)
- TNRC6B (trinucleotide repeat containing adaptor 6B)
- GPC3 (glypican 3)
- PTGES3 (prostaglandin E synthase 3)
- PEG10 (paternally expressed 10)
- KIF5B (kinesin family member 5B)
- GARS1 (glycyl-tRNA synthetase 1)
- TPM4 (tropomyosin 4)
- CNRIP1 (cannabinoid receptor interacting protein 1)
- KPNB1 (karyopherin subunit beta 1)
- RPS25 (ribosomal protein S25)
- ARF1 (ARF GTPase 1)
- MAP4 (microtubule associated protein 4)
- NIPBL (NIPBL cohesin loading factor)
- BAZ1A (bromodomain adjacent to zinc finger domain 1A)
- ANKRD12 (ankyrin repeat domain 12)
- ITGB1 (integrin subunit beta 1)
- KIF4A (kinesin family member 4A)
- RPL38 (ribosomal protein L38)
- CXADR (CXADR cell adhesion molecule)
- NAP1L1 (nucleosome assembly protein 1 like 1)
- KHDRBS1 (KH RNA binding domain containing, signal transduction associated 1)
- FBL (fibrillarin rRNA 2'-O-methyltransferase)
- RPL32 (ribosomal protein L32)
- PAFAH1B1 (platelet activating factor acetylhydrolase 1b regulatory subunit 1)
- SIPA1L3 (signal induced proliferation associated 1 like 3)
